Set: Notch1 OE mouse GSE34554 sample 2530
Species: Mus musculus
Database: Enrichr library Gene Perturbations from GEO
Study: GSE34554
Set type: genes differentially expressed after knockdown, knockout, mutation or overexpression of the named gene
Resource: http://www.ncbi.nlm.nih.gov/geo/

Up-regulated or higher (308):
Hbb-b1, Casp8ap2, Acsl5, Rpl41, Nhp2, E430024C06RIK, Ppp2r1a, Gm8225, LOC100044627, Cnbp, Scn4b, Pkm, Pdgfa, Gm266, Gm13363, Rps5, Ptges3, Rpl17, Slfn2, Fbl, St8sia4, Lgals3, Cntd1, Pebp1, Tkt,
Gar1, Ywhae, Mia2, Apex1, Rbbp7, Rpl3, Mybbp1a, Rps18, Iqgap1, Dnmt1, Eif2s2, Erdr1x, Tomm20, Uqcc5, Rpn1, Eef1d, Snrpa, Prdx1, Trgv3, Hmgn1, Rpl4, Nop58, Atad3a, Mpzl2, Pgk1,
Hint1, Rpl13, Blmh, Ran, Cks1b, Tmsb10, Gm5805, Hdgf, Psme2, Hdgfl3, Hsd17b11, Rps18-ps6, 3930401B19Rik, Gimap4, Il22, Mrpl12, Snrpd2, Snhg8, Eef2, Rpl35, C1qbp, Rpl13a, Ifi211, Sumo1, Ahcy,
Set, Grn, Rps27rt, Prr13, Nucleolin, Eno1b, Rpl34, Ctss, Tipin, Ntan1, Eif5a, Cox6c, AW112010, Gpx1, Cox7a2l, Pum3, Susd4, Tuba1b, Scara3, Plac8, Nucks1, GM3601, LOC100504949, Zfas1, Rpl38,
Nrarp, Eif3b, Atic, Npm1, Rps25, Pycr2, Mtm1, Gm10268, Ndufa12, Eif3c, Cnih1, Gm9790, Uba2, Amd1, Cct6a, Ccl8, Polr1d, Tomm6, AY036118, H2-T22, Rpl23, Rtraf, Cbx3, Anp32b, Eif2s3x,
Pde3b, Rpl14, Pttg1, Nme2, Rpl36, Mcm2, Lmo4, Cops9, Prmt1, Cdk2ap1, Gpr25, Shisa5, Gm19579, Hspd1, Sfxn1, Naf1, Rrs1, Dkc1, Mki67, Hnrnpk, Cox4i1, Pdgfrb, Gpi1, Lamp2, Eif3i,
Rpl36a, Notch1, Hba-a2, Paics, Mfhas1, Akr1a1, Rps6-ps4, Hsp90ab1, Dars1, Sf3a2, Tpi1, Gm16409, Rps9, Eif4b, Ptcra, Slfnlnc, Lgals7, Gas5, Cct2, Rpl9, 2410006H16Rik, Aldh1b1, Eif3e, Ddit4, Ptp4a2,
Dsp, Chdh, Rras2, Eef1b2, Phb2, Ldha, Igkv6-23, Ndufa2, Fau, Nap1l1, Atp5pb, Ndufv2, Pa2g4, Aprt, Efhd2, Hars1, Cd82, Idi1, Mrpl52, Serbp1, Cotl1, Romo1, Rpl10a, Hnrnpul1, Qdpr,
Supt16, Nudcd2, Hspa5, Degs1, B2m, Cdk6, Rps8, Bms1, Gnl3, Tubb2b, Cct8, Nsun2, Cox5a, Rpl35a, Rps2, Rpl8, Rps12, Gm10709, Rpl12, Gm10335, Luc7l3, Itm2c, Cenpv, A130040M12Rik, Sertad4,
Slc7a5, Impdh2, Hmga1b, Trgv1, Glrx5, GM20253, GM19420, Hpf1, Wdr25, Eef1g, Gm10269, LOC100503055, Rbm3, Irf1, Adam19, Ybx3, Rilpl2, Mndal, Fabp5, Srp9, Rps20, Tgtp1, Gdi2, Rpsa, G3bp1,
Rapgef2, Epas1, Snhg6, Prpf19, Tox2, S100a8, Crip1, Morf4l2, Larp1, Rps27a, Ifi202b, Pom121, Ifi205, Gstp1, Dtx1, Rp9, LOC100503721, Elovl5, LOC630855, Lyar, Cs, D17H6S56E-5, Gm6756, Nutf2, Rpl22,
Gm10221, Pabpc1, Rps15, Sumo3, Rps28, Pabpn1, Hprt1, Gcsh, Phlda1, Rpl27, Dazap2, P4hb, Il2ra, Gzma, 1200015M12Rik, Rpl18, Agfg1, Myc, Lamp1, Npc2, Hspe1, Rnps1, Tomm5, 1110038B12Rik, Rps21,
Psat1, Rpl22l1, Naca, Ybx1, Rpa1, Vdac3, Lamtor1, Ifi203

Down-regulated or lower (292):
Ube2c, Skp1, Rpl31-ps12, Cox6a1, Rnf167, Sumo2, Ddx17, Coxfa4, Dntt, Ramp1, Arl6ip1, Ccnd3, Lgals9, Elob, Morc1, Sla, Gtf2h4, Chordc1, Lipa, S100a13, Ppia, Arhgdib, Cks2, Cdk17, Clk1,
5830469G19Rik, Gm3150, Dynll1, Pfn1, Trav9d-3, Igtp, Serf2, Gpbp1, Bcl11b, H3f3a, Nebl, Ciao2b, Ccm2, Snx3, Hmgn2-ps1, Atp5pd, H2bc27, Rpl28, Ifngr1, Lck, Ly6d, Ddx5, Crlf3, Sdhb, LOC100048552,
Uqcrc1, Wasf2, Atp6v0d1, Paip2, Hnrnpf, Myl12a, Dgka, Sox4, Ssna1, Rac2, Ssbp2, Atp5f1c, Tap2, Hsbp1, Slc16a5, C230085N15Rik, Ctse, Icam2, BC094435, Anxa5, Cd96, Gabarap, Ap3s1, LOC381765, Eif1,
A130040G06RIK, Casp2, Actg1, Pycard, Ctsl, Stmn1, Oaz1-ps, Calm2, Tbc1d10c, Lpar6, Glcci1, Anxa2, Pip4k2a, Selenop, Atp5f1b, Edf1, Cd6, Tcrb-J, Ubb-ps, BC031181, Tuba1a, Gm3579, Rnaset2a, LOC100503297, Gnb2,
Bud31, AI467606, Psenen, Rpl19, Actb, Eif4a1, Rag2, Ltb, Tma7, Psmb7, E430014B02Rik, Ly6e, Cst3, Cd3g, Sit1, Ywhah, Arpc3, Cnot6, Ndufb11, Capn3, Rac1, Def6, Cerk, Csnk2b, Dgkeos,
Cd164, H2ac23, Pcna, Arf1, Csrnp1, Jund, Cd247, Cd8a, Itgb2, Trim17, Cdkn2d, Cbl, Fth1, Sin3b, Ets1, Cd28, Cd8b1, Dnajc15, Sh3bgrl3, Fam107b, Lbr, Chmp1b, Ano6, Rasgrp1, Srgn,
Gng5, Spcs1, Edem1, Rmnd5a, Dctn3, Gapdh, Ftl1, Ptprcap, Fbxl12, Psmd8, Ppp4c, Eif1b, Ndufa9, Cd47, Ccnb2, Thy1, Lgals1, Trp53inp1, Uspl1, Cfl1, Dnajb1, Msh6, Mef2a, Itm2b, Smdt1,
Dmac1, Gmfg, Rhoa, Cyba, Atp5mj, Atp5po, Selenok, Trat1, Zfp280d, Rsrp1, Stk17b, Dhrs3, Endou, Gm6788, Gm4076, Tcf7, H2az2, Stk26, Dynlt5, Gm2710, Eef1a1, Itm2a, Trir, Dynlrb1, Spcs2,
Rag1, Calm1, Chaserr, Ndufa3, Cd3d, Clic1, Map1lc3b, Psap, Nfkbia, Hsdl1, Cd24a, Saraf, Pcbp1, S100a11, Gnai2, Myl6, Nsg2, Themis, Akirin1, Rap1b, Cox6b1, Ppp1ca, Sh2d1a, Ldhb, Banf1,
Magoh, Xist, 2310035P21Rik, H3f3b, Sub1, Cbfb, Rabac1, Ube2d3, F13a1, H2ax, 2700079J08Rik, Ctsd, Gm16374, Ets2, Cript, Satb1, Lsp1, H2az1, Hmgb1, Cd5, Gm12481, Capza1, Fxyd5, Nedd8, Acp5,
Dnaja1, Hacl2, Slc38a2, Cyb5a, Cox7a2, Atp5pf, LOC665506, Rpl32, Ccng2, Supt4b, Atp6v0c, Cd52, Dck, Ndufv3, Ube2s, Zfp422, Nfatc3, Cd81, Ccr9, U2af1, Gbp8, Sash3, Nabp1, Spint2, Tmsb4x,
Csrp1, Tprg1l, Coro1a, Slc25a5, Rps11, Atp6v1f, Prps2, Il2rg, Tmem50a, Dhx15, Psmc3, Xbp1, H3f5, Atp6v0e, B230214O09Rik, S100a10, Chchd2
